# SB-239063

Organism: Homo sapiens
Source: Enrichr library LINCS L1000 Chem Pert Consensus Sigs
Set type: genes differentially expressed after treatment with a drug or compound
Resource: https://maayanlab.cloud/sigcom-lincs/#/Download

Up-regulated or higher (247):
ACOT7, ACP6, ACTA2, ADD3, ADH5, AEBP1, AGR2, AK4, AKAP12, ALDH1A3, ANP32E, ANXA11, ANXA6, AP1S2, AQP3, ASF1B, ASRGL1, ATAD2, ATXN1, B4GAT1, BCHE, BDH2, BIRC5, BPHL, BRCA1,
C4BPA, CALD1, CAMK2G, CAMK2N1, CARHSP1, CAVIN3, CBR3, CCNF, CD9, CD99, CDC25A, CDC42EP3, CDC45, CDC6, CDC7, CDH2, CDK1, CDK2, CENPM, CENPU, CIAO3, CKB, CLEC11A, CNN1, COPS7A,
CSNK1E, CSRP1, CX3CR1, CXCL14, DACT1, DCK, DCN, DCUN1D4, DDB2, DDX60, DEFB1, DEK, DHFR, DKK3, DMD, DONSON, DPYSL3, DSCC1, DTL, EBP, ECI2, ECM2, EDN1, EFEMP1, EIF4EBP1,
EIF5A, EMP1, EMX2, ENO2, EPCAM, ERAP2, F2R, F2RL1, FABP7, FAM107A, FANCI, FAR2, FBLN1, FBLN5, FEZ1, FGF1, FGFR3, FHOD3, FOLR1, FOXM1, FST, FXYD1, GAS7, GATM, GCHFR,
GGCT, GINS1, GINS2, GMNN, GNAS, GPM6A, GPM6B, GULP1, HAT1, HERC5, HERC6, HOPX, HOXB7, HPF1, HPGD, HPRT1, HS3ST1, ID4, IFI44, IFI44L, IFI6, IFIT1, ISG15, KDELR3, KRT19,
KRT7, LAPTM4B, LIG1, LIMCH1, LMCD1, LMNB1, LRRC17, LTBP1, MAP2K6, MBP, MCM3, MCM5, MFAP3L, MFAP5, MMP7, MOCS2, MOXD1, MRPS28, MTCL1, MX1, MX2, MYH10, MYL6B, NAV2, NEDD9,
NMI, NPTX1, NREP, NRGN, NRN1, NUAK1, NUDT1, OAS1, OLFML3, PAICS, PCOLCE2, PDGFRA, PDLIM2, PDLIM3, PDP1, PEA15, PHGDH, PKIA, PLAT, PLLP, PLN, PLP1, PLPBP, PLS3, PNMA8A,
PODXL, POLE2, PRIM1, PRKCA, PTGIS, RAD51, RAD51AP1, RAD54B, RAMP1, RANBP1, RBX1, RCAN1, RCAN2, RECK, RFC2, RIPK4, RIPOR2, RNASEH2A, RPA3, RRS1, RTN3, S100A10, S100A2, SCGB2A1, SERPINB6,
SERPINE1, SERPINI1, SFRP4, SLC15A2, SLC39A4, SLC47A1, SMAGP, SMS, SNAP25, SNRNP25, SORBS1, SORD, SORL1, SPARC, SPATS2L, SPINK1, SSX2IP, STEAP1, STMN1, TACC3, TACSTD2, TAGLN, THBS1, THBS2, TMEM14A,
TMEM47, TOP2A, TPM1, TPM2, TPST2, TRIM68, TRIP13, TUBA4A, TUBB, TUBB2A, TUBB2B, TUBB6, TYMS, UBE2C, UCHL1, UNG, USP1, USP18, VCAN, WWTR1, YWHAH, ZWINT

Down-regulated or lower (237):
AADAC ABCA1 ABCB1 ABCC3 ACADVL ACSL1 ADAMDEC1 AHSP AKR1B10 AKR1C1 AKR1C2 AKR1C3 ALAS1 ALDH2 ANKRD10 AP3D1 ARHGEF7 ARID4B ASS1 ATP6V1G1 B4GALT3 BAZ2A BSG C1QA C1QB
CA12 CA2 CBFA2T3 CCL18 CCL20 CD177 CD209 CD40 CD55 CDKN1A CHD7 CHGB CHI3L1 CHST15 CLCA2 COL15A1 COQ8A COXFA4L2 CPB1 CPT1A CRCT1 CRISP3 CSGALNACT1 CSNK2A1 CTH
CTSL CXCL13 CXCL2 CXCL5 CXCL8 CXCL9 CYP1B1 CYP2E1 DHCR7 DSC3 DUSP4 DUSP5 E2F2 EDEM1 EGR1 EIF2AK3 EIF4G1 ELP1 EMC3 FASN FBN2 FCER1G FOXJ3 FOXO3 FUT1
FXR1 G0S2 GABRE GAL GALC GATA3 GATA6 GCLC GEM GLA GOLGA4 GOLGA8A GRINA GRN HADHB HBP1 HERC1 HES1 HK2 HLA-DQA1 HMG20B HMGCS1 HMOX1 HSPA1A HSPA4L
HSPA5 HSPA9 HSPH1 HYOU1 IGF2R IL1R2 IL24 INSM1 INSR IPO13 IRF8 JUP KCNK3 KCTD5 KIF5B KLHL24 KRT14 KRT16 KRT23 KRT6A LCN2 LDOC1 LRP10 LRP12 LRPPRC
LTF LYPD3 LYZ MAGEA4 MAN2A1 MBOAT7 MED13 MINK1 MMP12 MMP3 MMP9 MRPS30 MUC2 NAPA NEO1 NEU1 NPC1 NPEPL1 NPTX2 NR3C1 NR4A2 NTS NUDT9 OGT ORM1
PARP6 PAX5 PCBP2 PCK1 PERP PGF PGGHG PI3 PILRB PLA2G2A PLA2G7 PLK2 PLVAP PLXND1 PNISR POR POU2AF1 PPFIA1 PPM1A PRTN3 PTPRG RARRES1 RBM47 RCOR1 REG1A
REG3A RELB RET RGS16 RND3 RUNX3 RXRA S100A7 S100A8 S100A9 SAT1 SATB2 SCD SEL1L SERINC1 SERPINB3 SERPINB4 SHC1 SI SIDT2 SIK1 SLC12A2 SLC16A6 SLC35D1 SLC38A1
SLC39A6 SLC7A11 SLPI SOX9 SPRR1A SPRR1B SPRR2B SQSTM1 SRSF11 STAM TBC1D9 TFF1 TFF3 TGFBI TGM1 TIMM9 TIPARP TLK2 TM9SF3 TPD52L1 TRIM29 TSC22D1 TSPYL2 TVP23B UBR4
UGCG USP12 VCAM1 VEGFA WBP2 WDR45 XK YME1L1 ZC3H11A ZCCHC14 ZNF91 ZZEF1
